# LJP005 MCF10A 24H-CYT387-10

Organism: Homo sapiens
Source: Enrichr library LINCS L1000 Chem Pert
Set type: genes differentially expressed after treatment with a drug or compound
Resource: https://clue.io/

Up-regulated or higher (44):
AKR1B10, ALDH3A1, APOD, ASNS, CBS, CCNA1, CCPG1, CHAC1, CSTA, DUSP1, E2F2, GAA, GARS1, GDF15, GFUS, GLRX, GLS, HNRNPD, IGL, LYZ, NMRK1, NNMT, P4HTM, PAN2, PCK2,
PHGDH, PIP, PROM1, PSAT1, PSPH, PYCR1, RGS2, S100P, SERPINB3, SH3YL1, SHMT2, SIRPA, SLC1A1, SLC7A11, SPATA20, SPTSSA, TNFRSF11B, TNNT1, XPOT

Down-regulated or lower (47):
- TBX2 (T-box transcription factor 2)
- PLAAT3 (phospholipase A and acyltransferase 3)
- PDIA3 (protein disulfide isomerase family A member 3)
- SERPINE1 (serpin family E member 1)
- ADI1 (acireductone dioxygenase 1)
- GADD45B (growth arrest and DNA damage inducible beta)
- PRKAR2B (protein kinase cAMP-dependent type II regulatory subunit beta)
- CDK1 (cyclin dependent kinase 1)
- CYP51A1 (cytochrome P450 family 51 subfamily A member 1)
- CAPN1 (calpain 1)
- FUS (FUS DNA/RNA binding protein)
- POLE2 (DNA polymerase epsilon 2, accessory subunit)
- MAP7 (microtubule associated protein 7)
- UGT2B17 (UDP glucuronosyltransferase family 2 member B17)
- TACC1 (transforming acidic coiled-coil containing protein 1)
- THBS1 (thrombospondin 1)
- F13A1 (coagulation factor XIII A chain)
- TPM1 (tropomyosin 1)
- ALDH1A3 (aldehyde dehydrogenase 1 family member A3)
- HMGCS1 (3-hydroxy-3-methylglutaryl-CoA synthase 1)
- HSP90AA1 (heat shock protein 90 alpha family class A member 1)
- KIF20A (kinesin family member 20A)
- EPB41L2 (erythrocyte membrane protein band 4.1 like 2)
- MARCKS (myristoylated alanine rich protein kinase C substrate)
- MIR22HG (MIR22 host gene)
- DNAJA1 (DnaJ heat shock protein family (Hsp40) member A1)
- SMC4 (structural maintenance of chromosomes 4)
- CCT5 (chaperonin containing TCP1 subunit 5)
- MCAM (melanoma cell adhesion molecule)
- DDX3Y (DEAD-box helicase 3 Y-linked)
- RUBCNL (rubicon like autophagy enhancer)
- TUBB4B (tubulin beta 4B class IVb)
- S100A10 (S100 calcium binding protein A10)
- GNAS (GNAS complex locus)
- LMNA (lamin A/C)
- ETS1 (ETS proto-oncogene 1, transcription factor)
- LPL (lipoprotein lipase)
- SOX4 (SRY-box transcription factor 4)
- ATP1B1 (ATPase Na+/K+ transporting subunit beta 1)
- RCN2 (reticulocalbin 2)
- FZD7 (frizzled class receptor 7)
- MARCKSL1 (MARCKS like 1)
- TGFBR3 (transforming growth factor beta receptor 3)
- PTCH1 (patched 1)
- ID3 (inhibitor of DNA binding 3)
- CTNNA1 (catenin alpha 1)
- CD24 (CD24 molecule)
